# GSE165548 2 V 7 GEMCITABINE HUMAN

Organism: Homo sapiens
Source: Enrichr library RummaGEO DrugPerturbations 2025
Set type: genes differentially expressed after treatment with a drug or compound
Resource: https://rummageo.com/

Up-regulated or higher (124):
OR4F17 OFD1 CNRIP1 TLR5 MCOLN3 KLHL23 KRABD4 THSD4 SYNJ1 CDC6 PALLD HPS5 TUBGCP5 CCDC14 ZNF888 HCN1 ZNF519 FANCB EXO1 ZNF660 CAPRIN2 ATAD5 ZNF789 TRAF5 ZNF814
RRM2 EPB41L4B SLC19A2 CCNL1 RGS5 GOLGA8A MAP3K21 USP37 BRIP1 COCH CCP110 SLC9C1 DTL MSANTD2 BBS2 MCM8 CATSPER2 LPAR3 CLSPN TXLNG BLM CARD8 UBXN8 RALGPS2 ZNF141
EXOG NEMP1 USP28 PDGFD CEP152 AKAP10 ESCO2 ZNF682 FANCI SYNJ2 ZNF550 KNTC1 POLD3 ENTPD5 ABHD3 UBR7 SLF2 SPICE1 NRIP3 WSB1 WDHD1 UGT8 HSPA12A PLSCR1 ATP9B
SCML2 BRCA1 FMNL2 SFRP2 MBD4 PRKD3 TXNRD1 EDEM1 KRT26 OSMR WDR17 TXNDC16 RFC4 RAB39A TLCD5 DNA2 GOLGA8B FAM81A LPAR5 F2R CCDC15 ORC6 MMP1 MYH10 ZNF594
KHDC4 S100PBP GOLGA8R THEM4 TOPBP1 TMEM132B C5 PARP2 SENP2 BLK SLC4A7 RGS12 ASAP1 RAB3B ASNS ALDH1L2 ELL2 MED12L RRM1 MCM10 RET RAD51AP1 ZNF180 GREB1L

Down-regulated or lower (284):
ACP2, ACTG1, ACTL8, ADRB2, ADTRP, ALG1, ALKBH7, ANK3, ANKEF1, ANP32A, APBB2, APH1A, APOL3, ARL3, ARPC2, ARPC4-TTLL3, ASB2, ASB8, ATF5, ATP5F1A, ATP5F1E, ATP5MG, ATP5PD, BARX2, BCL2L11,
BEND7, BRK1, C11orf16, C1orf216, C1QTNF1, C6orf15, CACNA1A, CADM4, CALB2, CAVIN1, CCDC107, CCDC71, CCT5, CD52, CD63, CD79A, CDC42BPG, CDH5, CDKN2C, CDSN, CHDH, CHI3L2, CHMP4B, CHRNA9, CHTF8,
CITED4, CNIH3, COLGALT2, COMMD1, COX16, COX17, COX6C, COX7A2, COX7A2L, COX7B, COXFA4, CPA1, CPA5, CRADD, CRIP2, CSPG4, CTSZ, CXCL10, CXCL14, CYB5B, DAG1, DBI, DEPTOR, DNAJB1, EBNA1BP2,
ECRG4, EDN2, EIF3CL, EIF3F, EIF4A1, EIF5AL1, ELF3, ERH, ETF1, ETV6, FMO1, FOXI1, FOXO4, FRAS1, FUNDC2, FZD8, GABARAP, GANAB, GBP4, GFER, GJA5, GKN1, GRHL3, GRPEL1, H1-0,
H1-3, H2AC11, H3C7, H4C15, HABP4, HAS3, HBB, HHAT, HLA-DRA, HMGCS2, HNRNPAB, HOXA2, IL40, JAG1, KANK4, KL, KLHL14, KLK6, KLK8, KLRC3, KRT15, KRT16, KRT19, KRT80, KRT86,
LASP1, LBP, LEFTY1, LEFTY2, LIMD1, LSM2, LYLDT1, MAG, MALL, MARCHF2, MCHR1, MEST, METAP2, MGP, MIA, MINDY4, MRLN, MRPL24, MRPL51, MRPS18B, MRPS23, MRTO4, MT1X, MYL2, NANOS3,
NDUFA1, NDUFA6, NDUFA9, NDUFAF3, NEIL2, NES, NIPSNAP1, NOP14, NUDT3, OAZ2, OLFM4, OSR1, PADI3, PARK7, PCDHB3, PDF, PDLIM1, PEBP1, PEX5, PFDN6, PHF23, PIN4, PITX1, PLAT, PLEKHA7,
PLEKHB1, PMVK, POTEF, PPIA, PPIH, PRPF19, PRPF38B, PRSS33, PSMA7, PSMB2, PSORS1C1, PTGS1, PTMS, PTPN21, RAB13, RAB43, RARRES2, RASSF1, RASSF4, RASSF6, RBX1, RCC1, RCSD1, RETREG3, RIPK4,
ROBO2, RP1L1, RPL36AL, RRAD, S100A2, S100A4, S100A6, SAA2, SAMD9L, SAP18, SBK2, SCNN1B, SDF2L1, SDR9C7, SELENOK, SEM1, SERPINA5, SFRP1, SH3BP4, SH3RF3, SHROOM3, SLC14A1, SLC25A20, SLC39A1, SLC39A7,
SLC47A2, SLC50A1, SLIRP, SMOC1, SMYD1, SNRNP35, SNRPD3, SNX12, SPAG6, SPARCL1, SPSB1, SRP14, SSBP2, SSBP3, STUM, SULF2, SUMF2, SUPT4H1, TCEAL4, TCF7, TFCP2L1, TIMM50, TIMM8B, TLE1, TMA7,
TMCC3, TMED9, TMEM278, TMSB4X, TNFRSF12A, TOMM22, TOMM6, TRAPPC3, TRIB2, TRUB2, TSPAN15, TTC7A, TUBA1A, TUBB, TUFT1, TXN2, TXNL4A, U2AF1, UBD, UBQLN4, UQCC5, VIL1, VSTM1, VXN, WASF2,
WNT9A, YRDC, ZBTB7C, ZNF185, ZNF488, ZNF541, ZNF580, ZNF775, ZSWIM9

Study: GSE165548
